Set: phenindione-5991
Species: Homo sapiens
Database: Harmonizome dataset CMAP Signatures of Differentially Expressed Genes for Small Molecules
Set type: small molecule perturbation
Association: gene-small molecule associations by differential expression of gene following small molecule perturbation
Measurement: gene expression by microarray

Increased expression (100):
- ACVR1B (activin A receptor type 1B)
- ADRA1A (adrenoceptor alpha 1A)
- AHSP (alpha hemoglobin stabilizing protein)
- ALDH1L1 (aldehyde dehydrogenase 1 family member L1)
- ANGPT4 (angiopoietin 4)
- APOM (apolipoprotein M)
- ARID3B (AT-rich interaction domain 3B)
- ASAP3 (ArfGAP with SH3 domain, ankyrin repeat and PH domain 3)
- BTN2A2 (butyrophilin subfamily 2 member A2)
- CABIN1 (calcineurin binding protein 1)
- CALD1 (caldesmon 1)
- CCT6B (chaperonin containing TCP1 subunit 6B)
- CHRNA6 (cholinergic receptor nicotinic alpha 6 subunit)
- CTNNA1 (catenin alpha 1)
- DDX51 (DEAD-box helicase 51)
- DENND5B (DENN domain containing 5B)
- DMTN (dematin actin binding protein)
- DTNA (dystrobrevin alpha)
- DZANK1 (double zinc ribbon and ankyrin repeat domains 1)
- ECM1 (extracellular matrix protein 1)
- EGFR (epidermal growth factor receptor)
- EMID1 (EMI domain containing 1)
- FADS3 (fatty acid desaturase 3)
- FBLN1 (fibulin 1)
- FHL1 (four and a half LIM domains 1)
- FLOT1 (flotillin 1)
- GFER (growth factor, augmenter of liver regeneration)
- GGT1 (gamma-glutamyltransferase 1)
- GP5 (glycoprotein V platelet)
- GPATCH4 (G-patch domain containing 4 (gene/pseudogene))
- GPR137 (G protein-coupled receptor 137)
- GPR37L1 (G protein-coupled receptor 37 like 1)
- GRIK1 (glutamate ionotropic receptor kainate type subunit 1)
- HGF (hepatocyte growth factor)
- IFNA14 (interferon alpha 14)
- IFT25 (intraflagellar transport 25)
- KCNJ4 (potassium inwardly rectifying channel subfamily J member 4)
- KDM4C (lysine demethylase 4C)
- KITLG (KIT ligand)
- KRT6B (keratin 6B)
- KRTAP2-4 (keratin associated protein 2-4)
- LAIR2 (leukocyte associated immunoglobulin like receptor 2)
- LSP1 (lymphocyte specific protein 1)
- LZTS3 (leucine zipper tumor suppressor family member 3)
- MAF (MAF bZIP transcription factor)
- MAL (mal, T cell differentiation protein (MAL blood group))
- METTL16 (methyltransferase 16, RNA N6-adenosine)
- MLANA (melan-A)
- MMP25 (matrix metallopeptidase 25)
- MTSS1 (MTSS I-BAR domain containing 1)
- NOS1AP (nitric oxide synthase 1 adaptor protein)
- NOX1 (NADPH oxidase 1)
- NR0B1 (nuclear receptor subfamily 0 group B member 1)
- OLFML2A (olfactomedin like 2A)
- OR10C1 (olfactory receptor family 10 subfamily C member 1)
- PDE3B (phosphodiesterase 3B)
- PDGFRA (platelet derived growth factor receptor alpha)
- PHLPP2 (PH domain and leucine rich repeat protein phosphatase 2)
- PIN4 (peptidylprolyl cis/trans isomerase, NIMA-interacting 4)
- PLA2G6 (phospholipase A2 group VI)
- PLAUR (plasminogen activator, urokinase receptor)
- PLCB1 (phospholipase C beta 1)
- PLD1 (phospholipase D1)
- PMCHL1 (pro-melanin concentrating hormone like 1 (pseudogene))
- PML (PML nuclear body scaffold)
- POFUT1 (protein O-fucosyltransferase 1)
- PPP4R4 (protein phosphatase 4 regulatory subunit 4)
- RAD54L2 (RAD54 like 2)
- RB1 (RB transcriptional corepressor 1)
- RETREG1 (reticulophagy regulator 1)
- RPS6KA6 (ribosomal protein S6 kinase A6)
- SH3BP2 (SH3 domain binding protein 2)
- SIRT4 (sirtuin 4)
- SLC12A4 (solute carrier family 12 member 4)
- SLC35D1 (solute carrier family 35 member D1)
- SLC44A1 (solute carrier family 44 member 1)
- SLC66A1 (solute carrier family 66 member 1)
- SLC7A2 (solute carrier family 7 member 2)
- SMARCD3 (SWI/SNF related BAF chromatin remodeling complex subunit D3)
- SNX13 (sorting nexin 13)
- SSX1 (SSX family member 1)
- STAG3 (STAG3 cohesin complex component)
- STK11 (serine/threonine kinase 11)
- SYBU (syntabulin)
- SYT13 (synaptotagmin 13)
- TCP11L1 (t-complex 11 like 1)
- TENM1 (teneurin transmembrane protein 1)
- TLE1 (TLE family member 1, transcriptional corepressor)
- TLX3 (T cell leukemia homeobox 3)
- TMCC2 (transmembrane and coiled-coil domain family 2)
- TP53I11 (tumor protein p53 inducible protein 11)
- TRIM21 (tripartite motif containing 21)
- TRMO (tRNA methyltransferase O)
- TTC39A (tetratricopeptide repeat domain 39A)
- UBE2I (ubiquitin conjugating enzyme E2 I)
- UBOX5 (U-box domain containing 5)
- VPS13B (vacuolar protein sorting 13 homolog B)
- WIZ (WIZ zinc finger)
- ZCCHC24 (zinc finger CCHC-type containing 24)
- ZFP36L2 (ZFP36 like 2 zinc finger CCCH-type)

Decreased expression (98):
ABCC4, ABHD18, ACSF2, ACTR8, ADGRG2, AMH, ANKRD36, ANKZF1, ARHGDIB, ATG16L1, B4GALNT1, B4GALT2, CBX4, CCDC88C, CCNL2, CD82, CIC, CIDEB, CLSPN, CRELD1, DDX54, DNAJC22, DNAJC28, DNMT3A, EFNA4,
FBRS, FBXL6, FLT4, GABRA2, GLB1L2, GPATCH3, H2AC13, HERC6, HOXD11, HYI, IFITM1, IFT22, IFT81, IL17RA, IL1RAPL2, INO80D, IQSEC2, KCNMB4, KIAA0319L, KMT5A, LIN7A, LOC202181, LRRC20, MAD1L1, MATK,
MTG1, NAG18, NUDT13, OAS3, OPA3, PDE12, PDE8B, PDK1, PHC1, PIGQ, PITPNM1, PODXL2, POLR1HASP, PRRG4, RNF2, RPS17P5, RSF1, SAV1, SEMA4D, SH2B3, SLC16A10, SLC2A6, SMU1, SPINK4, SPINK5,
STEEP1, SUZ12P1, TIMM50, TMEM121, TMEM183A, TMEM212, TOP6BL, TTC23, UBXN6, VPS33A, WFDC2, XAB2, XK, ZBTB6, ZFP37, ZNF250, ZNF324, ZNF329, ZNF408, ZNF623, ZNF652, ZNF668, ZNF669
